Organism: Homo sapiens
Source: Harmonizome dataset DeepCoverMOA Drug Mechanisms of Action
Set type: drug perturbation
Association: gene-small molecule associations by differential expression of gene following small molecule perturbation
Measurement: protein expression by mass spectrometry

High expression (100):
PDCD4, FN1, CCDC15, MT2A, KLHL36, MT1F, GNAZ, MT1X, MT1E, PNPLA2, PABIR2, ATG2B, DCLRE1B, MT1L, TM7SF2, FURIN, PCMTD2, ACY1, ENKD1, ITGB8, CENPT, FAM171A2, CCHCR1, CBLC, GAS6,
COQ10B, GPRC5A, RBL2, WDTC1, DKK1, H6PD, GRB7, MUTYH, OBSL1, CYP24A1, TMEM143, ARAP2, PPP1R15A, MEGF8, YAF2, COL6A3, SIVA1, COQ8A, SEMA3B, MERTK, ZNF397, ZNF76, THSD4, LYRM1, CST6,
DSCAML1, FBXL6, NR1D1, ATG2A, DUSP22, BDH2, ZBTB8A, DSCAM, CPA4, BLZF1, ELOVL6, SERPINI1, SREBF1, PCMTD1, EXPH5, VSIR, PALB2, FAM161A, RUSC1, CDKN1B, ZBTB38, SCAPER, SPIDR, RWDD3, FLYWCH1,
ALPP, RTN2, PBXIP1, ADIPOR1, FOXP1, FOSL1, CCNE2, SDHAF4, SYTL1, CLIC3, TMEM135, PLEKHN1, NBPF20, AHNAK2, BAD, PLIN2, SERPINE1, STOML1, HOXB8, TRIB1, CEP104, TTC31, ADCY6, MSLN, RBKS

Low expression (99):
- CHAC1 (ChaC glutathione specific gamma-glutamylcyclotransferase 1)
- COL17A1 (collagen type XVII alpha 1 chain)
- TRIB3 (tribbles pseudokinase 3)
- PRKX (protein kinase cAMP-dependent X-linked catalytic subunit)
- SESN2 (sestrin 2)
- ZRANB1 (zinc finger RANBP2-type containing 1)
- MAP2K5 (mitogen-activated protein kinase kinase 5)
- KICS2 (KICSTOR subunit 2)
- RNF6 (ring finger protein 6)
- B2M (beta-2-microglobulin)
- SVIP (small VCP interacting protein)
- SLC7A11 (solute carrier family 7 member 11)
- TMEM200A (transmembrane protein 200A)
- HMGCR (3-hydroxy-3-methylglutaryl-CoA reductase)
- PTRHD1 (peptidyl-tRNA hydrolase domain containing 1)
- NUDT7 (nudix hydrolase 7)
- CRCP (CGRP receptor component)
- ZNF823 (zinc finger protein 823)
- F8A1 (coagulation factor VIII associated 1)
- TMC4 (transmembrane channel like 4)
- MCPH1 (microcephalin 1)
- MOB2 (MOB kinase activator 2)
- EIF4EBP2 (eukaryotic translation initiation factor 4E binding protein 2)
- LIMCH1 (LIM and calponin homology domains 1)
- ADCY10 (adenylate cyclase 10)
- CYP1A1 (cytochrome P450 family 1 subfamily A member 1)
- KDM6B (lysine demethylase 6B)
- CENPH (centromere protein H)
- ZNF714 (zinc finger protein 714)
- HMOX1 (heme oxygenase 1)
- PCSK9 (proprotein convertase subtilisin/kexin type 9)
- TMC7 (transmembrane channel like 7)
- HYLS1 (HYLS1 centriolar and ciliogenesis associated)
- KIAA0513 (KIAA0513)
- GRAMD1A (GRAM domain containing 1A)
- DUSP7 (dual specificity phosphatase 7)
- TC2N (tandem C2 domains, nuclear)
- TMEM177 (transmembrane protein 177)
- CYTH3 (cytohesin 3)
- AAGAB (alpha and gamma adaptin binding protein)
- BTBD7 (BTB domain containing 7)
- CALCOCO2 (calcium binding and coiled-coil domain 2)
- RNF145 (ring finger protein 145)
- C1orf226 (chromosome 1 open reading frame 226)
- KLHL18 (kelch like family member 18)
- AFG1L (AFG1 like ATPase)
- HNRNPK (heterogeneous nuclear ribonucleoprotein K)
- PRKCQ (protein kinase C theta)
- RAB22A (RAB22A, member RAS oncogene family)
- ANGPTL4 (angiopoietin like 4)
- HSBP1 (heat shock factor binding protein 1)
- ZUP1 (zinc finger containing ubiquitin peptidase 1)
- ANKS6 (ankyrin repeat and sterile alpha motif domain containing 6)
- YAE1 (YAE1 maturation factor of ABCE1)
- HPCAL4 (hippocalcin like 4)
- KMT2C (lysine methyltransferase 2C)
- ZNF136 (zinc finger protein 136)
- LMTK2 (lemur tail kinase 2)
- SLC1A4 (solute carrier family 1 member 4)
- ARMC7 (armadillo repeat containing 7)
- UBE2A (ubiquitin conjugating enzyme E2 A)
- SGCE (sarcoglycan epsilon)
- JDP2 (Jun dimerization protein 2)
- AXIN2 (axin 2)
- GPT2 (glutamic--pyruvic transaminase 2)
- FOXO3 (forkhead box O3)
- RAP1GAP (RAP1 GTPase activating protein)
- UNC5B (unc-5 netrin receptor B)
- ELF3 (E74 like ETS transcription factor 3)
- SLC39A7 (solute carrier family 39 member 7)
- CILP2 (cartilage intermediate layer protein 2)
- KIF1B (kinesin family member 1B)
- SLC35F3 (solute carrier family 35 member F3)
- IGSF8 (immunoglobulin superfamily member 8)
- SLC38A2 (solute carrier family 38 member 2)
- SVBP (small vasohibin binding protein)
- CEBPB (CCAAT enhancer binding protein beta)
- MICA (MHC class I polypeptide-related sequence A)
- SLC6A6 (solute carrier family 6 member 6)
- KPNA5 (karyopherin subunit alpha 5)
- IGFBP6 (insulin like growth factor binding protein 6)
- UNC13D (unc-13 homolog D)
- ENTREP3 (endosomal transmembrane epsin interactor 3)
- UBE2W (ubiquitin conjugating enzyme E2 W)
- TGOLN2 (trans-golgi network protein 2)
- DESI2 (desumoylating isopeptidase 2)
- DOLK (dolichol kinase)
- ARHGAP22 (Rho GTPase activating protein 22)
- CYTH1 (cytohesin 1)
- ZKSCAN3 (zinc finger with KRAB and SCAN domains 3)
- CDC34 (cell division cycle 34, ubiquitin conjugating enzyme)
- GRB2 (growth factor receptor bound protein 2)
- TMEM9 (transmembrane protein 9)
- B3GALNT2 (beta-1,3-N-acetylgalactosaminyltransferase 2)
- CHMP2B (charged multivesicular body protein 2B)
- FAM241B (family with sequence similarity 241 member B)
- DNM1L (dynamin 1L)
- CENPK (centromere protein K)
- GCH1 (GTP cyclohydrolase 1)

Set: PDK1-In
Link: https://pubchem.ncbi.nlm.nih.gov/compound/49766501
